Screen: Cell-essential genes in a BAP1 KO mutant background in HEK293-A, Mutation: BAP1 (ETG8314) KO
Species: Homo sapiens
Database: BioGRID ORCS
Description: Authors screened for genes essential in an BAP1 knock-out HEK293A cell line
Cells: HEK293-A (Embryonic Kidney Cell Line)
Setup: Timecourse, 21 Days, Mutation: BAP1 (ETG8314) KO
Phenotype: cell proliferation
Library: Toronto Knockout version 3 (TKOv3) (CRISPRn, knockout, Cas9)
Format: Pool, negative selection
Genes scored: 18053
Analysis: BAGEL
Study: Feng X (2022), PMID 35559673

Hits (2016):
SF3B3, BUB3, LRR1, RPL12, RPL14, INTS11, RAN, POLR3H, EIF3A, RPS11, PCBP1, RPP21, CCT6A, PSMB4, CCT2, SS18L2, CCT3, HEATR1, QRSL1, PRMT5, NOP16, WDR1, PSMB7, RBM25, NUP93,
IBA57, EIF3F, XPO1, RRP9, UTP4, GLRX5, ISG20L2, RRM1, EXOSC4, WDR33, PSMC6, PES1, RARS2, RPS9, DUT, PDAP1, ATP5F1D, POLR2L, NUP133, KPNB1, CDCA8, PTPN23, DYNC1I2, SAE1, EIF3E,
HIRA, POLR2C, POP5, MRPL34, POLR2H, EIF3D, HSPA9, RPL10A, CIAO2B, CPSF4, ATP2A2, CDK1, POLR1B, NLE1, ELOB, OGT, NOB1, GPN3, URB1, MRPS34, LONP1, UTP20, RPLP0, CDC73, RPS5,
TPT1, RPL8, RACK1, LSM2, DOLK, SF3B4, TSR1, HNRNPK, NSMCE3, MRPS14, KTI12, ALG2, CUL1, HAUS3, TLK2, CHORDC1, OIP5, PRPF38A, MRPL15, PCNA, GUK1, FTSJ3, RUVBL1, HSPA5, CENPW,
PRPF38B, NEDD1, PSMA5, CACTIN, CENATAC, PSMD14, RCL1, NOP58, TRAIP, EEF2, LIAS, CDCA5, DDX46, RAD9A, EIF2S1, SDE2, PPP1R8, SUPT6H, SRP19, WDR74, NAA38, NUP153, IMP4, INTS9, HEMK2,
DHPS, ORC6, POP7, CDT1, RPS19BP1, SAP18, RANGAP1, ACTR2, ELP5, CENPT, GRPEL1, PSMB5, RPSA, MRPL53, NUF2, DBR1, RTEL1, MRPL28, GPN1, METTL1, VARS2, NDUFB10, MRPL13, RAD21, WDR82,
ZNF407, RMP64, RMP24, STRAP, CTPS1, CDC123, THOC7, DHX9, SSU72, COPS6, PRMT1, HMGCS1, CCT8, GEMIN7, ILF2, STAG2, NAA25, DDX11, INTS6, EIF3J, CENPM, COX5A, SF3A3, RPP25L, TIMELESS,
TBCA, HNRNPU, YY1, TCP1, CCT4, POLR3C, SMC3, DHDDS, WDR77, PSMD7, SNRNP27, MIS18BP1, NDUFA13, MPHOSPH10, MTREX, RPL38, RIC8A, CUL2, NXF1, PSMD11, SLC35B1, RPS3, NUP50, UTP3, ALDOA,
RPL36, NGDN, NUP43, ATP6V1A, RPL27A, PSMG3, COPS5, ACTR3, GARS1, ATP6V0C, CDK7, MRPL57, PPP4C, RPL18, NDC80, SMC4, EIF4A3, RTCB, IPO13, POLG2, MRPL41, NOC4L, SF3B1, ATP5F1B, RPL30,
RPS2, MRPL33, ETF1, PREB, RPL23, SMU1, SNW1, RPP30, ALYREF, HMGCR, IMPDH2, ACTR1A, RPL11, HUS1, MRPL14, DDX3X, PGD, SF1, GINS2, CPSF1, RFC3, DDX51, ELL, TBCB, EIF2B5,
TUBB, PPP1R12A, POLR3B, GCSH, DDX10, ATP5F1A, EXOSC8, MARS2, MAD2L2, EIF3G, EIF2B1, CENPC, SLC7A6OS, SEM1, PSMB1, SYS1, RNGTT, SRP9, MRM2, PLK1, MRPS24, RNMT, NAA50, DDX55, INTS8,
WDR43, PSMC5, DHX33, RRS1, SRSF1, SPOUT1, MRPL48, WBP11, CLNS1A, RAD1, NCBP2, EXOSC3, DDX49, SNRPD1, EIF5B, PRPF8, COA6, POLR2F, NXT1, ALG1, MED14, BYSL, TEFM, CFAP298, SNRNP200,
INTS15, NUP58, DARS1, SUPT16H, SRP14, MRPL38, PSMA6, IMP3, NUDC, MTOR, IGF1R, DRAP1, NDUFB7, RPL3, NAA20, CSTF1, POLR2G, TRMT112, ERH, RPP40, CDIPT, TRAPPC1, EXOSC5, NOL6, UBE2M,
EIF3B, PNPT1, CHAF1A, ATP5PO, MVD, POLE2, EIF4G1, COX7C, POLR2D, POLRMT, GNL3, ADSL, TFAM, FBL, MRPS12, TXNL4A, ATP6V1B2, WDR75, ATP6V1D, PDRG1, DDX21, MRPL44, SKA3, WDR12, TFB2M,
DHX15, DKC1, CTDNEP1, RPL7, CIAO3, MYC, FARSA, GTPBP8, TIMM44, NRF1, PSMA2, SYMPK, THOC3, TICRR, XRN1, GEMIN8, NUS1, UQCRFS1, GET1, SNRPB, PHB2, NONO, RACGAP1, KARS1, THAP1,
UQCRC1, LARS2, RBM17, GMPPB, CCNA2, SUPV3L1, LSM7, FEN1, EEF1G, QARS1, RPIA, KAT8, CDC27, RABGGTB, EEF1A1, TRMT5, ABT1, SETD1B, NOP2, CDC45, DPAGT1, AARS1, PCID2, NAA10, PPP1R2,
RPS25, SCO2, U2AF2, ACTR10, RPL18A, TBCC, MED30, MCMBP, MTPAP, DNTTIP2, TACC3, NUDT21, SF3B5, CSNK2B, DDX24, FXN, DHX37, SBDS, ATIC, LAGE3, HYOU1, PPP1CB, ANAPC2, SHQ1, TSFM,
MFAP1, NDUFS2, MAT2A, PSMD4, MRPL37, MCM3AP, HAUS4, TRAPPC11, WDR24, DDOST, CDC6, SETD1A, ZNHIT2, TINF2, TONSL, UTP23, ZNF830, DRD5, FARSB, PPIL4, TRIT1, AP2S1, NUP85, UBR5, CCT5,
RRP12, BUD31, CDC16, SRSF3, GTF2B, EIF3M, KIF18A, TUFM, RPL10, THOC2, POLR1A, VPS29, ABCE1, POLR2I, TTC27, SMARCD1, KNTC1, PSMA7, TEDC1, HYPK, POLD2, MIPEP, NUFIP1, PRUNE1, RRP7A,
PSMA3, GTPBP10, VMP1, FARS2, TAF12, PSMB2, RPS23, ARCN1, PHAX, RAE1, NVL, ARF1, PARS2, TEKT4, SKA1, RAD17, MED11, EIF2S3, XPO5, RAD51D, TAF5, SEC61A1, PSMC1, RPS14, GFER,
RPF1, DDX59, ANAPC4, SF3A2, AFG3L2, PRIM1, TOMM22, CDC5L, PRPF3, MRPS16, EXOSC7, COPA, NDUFB4, UROD, KANSL2, DR1, SOD2, PSMD3, GEMIN5, CPSF6, WEE1, RPL31, MRPS23, DLD, DSCC1,
VPS35, MOCS3, XRCC5, POLR1C, INTS10, LSG1, LARS1, RFC2, KANSL3, PSMC3, NDUFAF3, NUP62, TUBE1, RPE, PPA1, NSL1, CYC1, NAA30, DDX39B, TAF10, SNRPD2, NME6, MCM5, VPS28, TEX10,
PSMD8, TRAPPC4, SMNDC1, AIFM1, ZBTB11, MAK16, COX5B, TAF13, SDAD1, ZPR1, LEMD2, MRPL50, HSD17B10, CCNK, EIF2B3, AURKB, ZSWIM8, TWNK, MRPS18C, PSMD6, LCN8, HUWE1, C1QBP, ABCC6, ARF4,
SACM1L, ELP4, RPN1, NOP56, NUP98, ACO2, BANF1, NCKAP1, SPC25, CDC7, PRPF4, MCM2, PSMA4, MIS18A, DTL, MRPL45, ERCC2, NAPA, EIF4A1, CCT7, INTS13, GINS3, UQCRH, MRPS11, RPL35,
HNRNPL, TIMM10, MSTO1, MMS22L, PSMA1, NSMCE1, TSEN54, DIS3, ZFC3H1, USP39, FNTB, TUBGCP4, SMG1, YARS1, CARD9, AURKAIP1, PIGM, SLC25A3, MORN3, RRM2, ESPL1, PUF60, DMAC1, PPP6C, SLC22A31,
CDC23, TLN1, KIF23, MTG2, AHCY, NUP88, DEXI, MRPL39, PTCD3, DAP3, SDHB, COX6B1, GPN2, MST1, DDB1, MEPCE, DNM1L, VARS1, CDK11A, NARS1, PABPN1, CCNH, UBE2I, PMPCA, PLK4,
TPI1, RPA3, ZNF207, TSEN2, RRN3, PTPMT1, RAD51, SNRPA1, MRPS28, CDC37, DDX23, MALSU1, KIF11, NAE1, NHP2, GTF2E2, PCF11, NUP155, YBEY, TIMM29, SNAPC2, TMEM209, PELO, TPX2, CNOT3,
PTPA, TMED2, TBC1D10B, TARDBP, RPL35A, SART3, RPLP2, NPAT, SRRM1, CKAP5, UPF2, PPP1R15B, NDUFB11, GTF2A2, OGDH, ISCA2, WDR18, AFG2B, GTF3C5, PWP2, PRORP, LRPPRC, GET3, RNF8, RPS8,
EFTUD2, TELO2, POLR3K, TIMM22, IPO7, RPTOR, RPS13, RHOA, CENPN, LTV1, UBA3, NCAPH, MRPS18B, SRRT, USE1, MTRF1L, NIPBL, LSM12, PDCD5, EXOSC6, CDK9, SUPT4H1, TBCE, TAF7, RNF168,
SSRP1, PSMD2, RPP14, PRPF19, PDPK1, COA7, AAMP, DCTN5, METTL16, YAP1, WDR25, EIF3I, C9orf78, HDAC3, TOMM70, TDP2, DCTN2, PPAT, PSMD12, AURKA, TUT1, PSMG1, TOMM40, CENPI, CMPK1,
CDC40, DDX41, CIAO1, TFAP4, MRPL18, CRNKL1, RUVBL2, NFS1, CHTF8, CHCHD4, NCAPD2, NUDT4, SRSF11, ELP1, EIF1, KIF14, SNUPN, RPS15A, FBRS, DLST, NUTF2, GLE1, RPA1, PFN1, DARS2,
HINFP, BCS1L, OXA1L, CTR9, MRPL35, INTS4, ARMC7, RPL4, TSLIG3C, TRIM37, CLASRP, PMPCB, HAPSTR1, DNAAF10, RBM39, MRPS30, SRBD1, MRPL11, NUP205, VMA22, ZZZ3, CHMP5, SEPSECS, RIOK2, PAICS,
EMC1, EXOSC2, CWC22, CPSF2, COX10, HAUS8, NDUFA11, PET117, BUD23, METTL3, TAF3, TUBGCP2, SARS1, HSPA14, TUBG1, VCP, CHMP1A, NOP9, ABHD11, ZNF777, YARS2, BRK1, CSTF3, RANBP1, DNAJA3,
MRPL21, ELP6, GNL3L, RBBP4, MRPS6, MLST8, CHERP, RBM10, DDX56, ACTG1, GPKOW, LCN10, PSMC4, COPB1, LAMTOR5, NDUFB9, HAUS6, STUB1, CHAF1B, FBXO5, TDG, PNN, CTU2, TOP1, TMEM242,
CEBPZ, GATAD2A, NDUFAF8, POLR2E, AATF, BRF1, TNPO1, COX15, PFAS, MAD2L1, NDUFAB1, WDR46, RPS18, MCM6, PMVK, TEN1, UQCC2, RTF1, TSLIG1, RTF2, LTO1, FAU, MED26, LSM6, IARS1,
DSN1, RPS16, SMS, SMG7, PELP1, CDK12, NOL11, MCM4, SRPRA, DPH3, CREBBP, SBNO1, TRAPPC3, PPP1R11, EIF1AX, MTRFR, LSM3, HNRNPF, MED20, ELP3, ILF3, NOL9, PRP4K, RPS19, NOL7,
PPP1R35, URB2, TUBGCP3, LARP1, ELAC2, SUPT5H, ATP6V1F, JUN, TOP2A, PAPOLA, CINP, PCM1, MRPL51, MAU2, EXOSC1, EIF4E, MRM3, GALNT6, POLR1E, G6PD, GPS1, DAD1, TRMT61A, THG1L, NDOR1,
TSR2, BRCA2, DHODH, NIP7, CARS2, RNF113A, GTF2A1, USPL1, OPA1, BTAF1, FBXW5, PAXIP1, RPL34, GRWD1, POLR3A, POFUT4, NARS2, PAXBP1, POLR1G, SUGT1, FDX1, WDR36, RPLP1, PSMD1, NOL10,
RPN2, PFDN2, DYNC1LI1, POLE, CIT, MRPL2, UBA52, ITGB1, EIF3H, PDCD7, USF2, CFL1, ANKRD49, AASDHPPT, LSM10, YEATS4, RFC5, NDUFB8, TIMMDC1, ZNHIT3, XRCC6, TAF1C, YRDC, PKMYT1, SHOC2,
COX17, PET100, NDC1, COPB2, PLEKHG2, RPL13A, CHCHD1, SNU13, CSE1L, UTP15, DPH5, WDR5, RPA2, SRSF7, KANSL1, MRPS35, SAMM50, ANKLE2, ZNF574, ZNHIT6, POLD3, AFG2A, SARS2, MRPL3, ARPC2,
PDCD11, BOP1, AKIRIN2, TRIAP1, ACAD9, PNKP, SUCO, WARS2, ECD, EFL1, RBM48, LPAR2, EIF6, NOP14, RNF40, SKA2, SDHA, UAP1L1, GEMIN2, UBE2S, RPUSD4, DND1, SP1, PTK2, DONSON,
NOL12, LIN52, MASTL, WDHD1, COX11, MTFMT, CRKL, NUP214, MMGT1, TANGO6, SAP30BP, DGCR8, C19orf25, DDX6, CLIC3, MARS1, POLA2, TXN2, NCAPG, TTI2, RANBP2, PSTK, NDUFS1, TSLIG3B, RPL28,
COG8, RPP38, NSF, KLF16, SMARCA5, RCC1L, TMEM151A, DYNLRB1, SMC1A, SLC25A19, DHX8, TMEM258, NDUFC1, EXOSC10, UTP6, METTL17, GTPBP3, PSMB3, EGFL7, CORO1C, OSBP, TAF9B, COQ10A, RPL15, GMPS,
INO80B, RRP1, RHOT2, BANP, RNASEH1, MRPL24, HSPA8, CNOT1, TSEN34, UNC45A, SEC16A, WAPL, GNB1L, UBA1, RRAS2, ATP6V0B, C8G, ATXN7L3, GTF2F2, SNRPF, CTNNBL1, PRPF40A, C19orf53, CDC20, TUBGCP5,
USP10, GTPBP4, WBP1, NCF1, LIPT2, MRPS21, TIMM13, DBP, ANAPC5, RAC1, XTBD1, MTG1, TIPRL, TNPO3, RPUSD3, DCAF13, EEFSEC, RBX1, ISCU, SLBP, VBP1, EIF2B4, MAP2K7, DCTN3, FDXR,
MRPL47, MDN1, ACTL6A, PRPF31, INHBE, ABHD17A, BAK1, SDHC, PRKCSH, GCN1, MEIOB, TFB1M, EIF2B2, ZFR, PGK1, NDE1, PNPLA7, WASHC2A, GTF3C3, MED8, XRCC3, BARD1, COA3, DDX54, BRD4,
CDK2, MIOS, CDC26, ZWINT, INTS5, GSPT1, CUL3, LIPT1, TAF6, TRMT1, TBCD, TAF8, MED18, RFC4, SMG5, MRPL22, RNASEH2A, LETM1, MRPS7, DNAJC17, TUBD1, PLRG1, PA2G4, DICER1, HJURP,
NDUFAF4, URM1, EFNA3, RTTN, BRF2, SCFD1, ARL2, DMAP1, PIGH, RABL6, DMPK, NACC2, DPP7, RBFA, KDM2A, MBTD1, CENPO, MECR, ARNT, SOD1, NOPCHAP1, ZNF595, LUC7L3, CCDC86, PRDX4,
DNLZ, SEMA3G, GTF2H3, SLC35D3, CAPZB, RPL13, MTHFD1, GZMM, PLEKHD1, GFI1B, ERCC3, SINHCAF, KDM5C, PDSS2, PI4KA, RPAP2, PTBP1, PSMC2, ATN1, MARCHF2, FH, XRCC1, ZNF285, DHFR, RPF2,
BCCIP, H2AZ1, NFU1, HOXC11, AHCTF1, FAM149B1, PSMG2, CCNC, MRPL17, ATP6V0D1, ATL2, VPS72, IFT140, CAMSAP3, GATB, NELFCD, GPR137C, ALG14, MRPL10, LSM5, COPE, SLC39A9, CEP57, SNAPC4, MPLKIP,
IPO5, DHX16, KATNB1, ITGAV, APOLD1, CHD1, ZCCHC9, YJU2, IDH3A, NUP54, HAUS1, WDR62, PDE12, DBF4, NDUFAF5, NCAPG2, INPP5E, UBL5, IPO9, LCN6, MAD1L1, ANKRD17, ARGLU1, EME2, YTHDC1,
CRCP, KAT2A, NACA, PARN, CFAP20, ANXA7, MRPL58, POLR1H, PRPF39, ATP6V1G1, DNAJA4, PAFAH1B1, SEC63, TEAD1, CTBP2, PAF1, MZT1, SRPRB, PLPPR3, DYRK1B, TRRAP, COX19, COASY, PFKM, U2AF1,
RIOK1, KPNA2, PDSS1, TBP, BCL2L12, STT3A, ENO1, NELFB, ROMO1, CIMIP2A, NDUFAF1, STIL, CNPY2, CD8B, CYP27B1, AHR, MIB1, LYRM4, CENPP, NCBP1, COPS8, EMC7, NRDE2, XAB2, IRS2,
TFDP1, COPS3, PTP4A2, COMMD3, TKT, CTCF, ZNF593, PPP2R1A, C12orf71, FOXRED1, THOC5, RADX, PDXDC1, FANCM, GNL2, MRPS22, CNBP, SEC13, FDX2, CENPK, PISD, AKT1S1, USP1, SNRPD3, DPH7,
UBA2, RBBP6, WDR70, NUBP1, ANAPC11, COQ5, WDR3, GPATCH1, FMC1-LUC7L2, UBR4, TRNAU1AP, MOB4, PWP1, BZW1, FLYWCH1, SNRPE, TIMM50, TRMT6, INCENP, CCDC12, MNAT1, MRPL42, ERCC1, TJP3, HSF1,
PARL, C1D, SH3GL1, DCTN6, UGP2, IDE, HNRNPH1, OTUD5, RPL19, MOGS, CHEK1, NDUFV2, DOT1L, INTS2, POT1, HIP1R, MED17, TAB1, KRT82, ERAL1, NSUN4, H1-2, ALG11, KIN, YIPF2,
SUDS3, DDX27, HARS2, RBBP5, MRPL4, EXOSC9, NGRN, DDX28, SLC39A5, SART1, WDR4, DNMT1, SEC61B, BHLHA15, NAPG, PALB2, PFDN1, ZC3H11A, ELP2, PHF2, MTIF2, BUB1B, COX20, EIF4B, REV3L,
LAS1L, NUP188, AQR, ABCB7, GYS1, NDUFA1, CARM1, NOC3L, MRPL43, A2M, METRN, UPK3BL1, DIDO1, LCN15, ZC3H10, KNL1, RANBP9, CATSPER1, MED7, MPP3, RMI1, EBNA1BP2, RNASEK, RNPS1, DMAC2,
NDUFB5, KRR1, UBQLN4, GART, PMF1, ANAPC1, THOC1, COX14, COQ2, SRFBP1, SERBP1, KCNC4, NDUFS5, FCGR1A, EXT1, POLR3E, CSNK1A1, ARRDC1, MAP3K11, CFDP1, DIPK1B, MCRS1, PNO1, TEDC2, TOE1,
MED6, THOC6, SF3A1, CCDC17, DYNC1H1, SLC35B2, NCSTN, TTC1, SNRNP35, MRPS31, SNRNP70, PAQR4, RAB1B, ATP5PB, PAIP1, ZC3H3, ARHGDIA, MSRB1, STARD7, DPY30, TM6SF2, CTC1, TRUB2, NAA35, NPLOC4,
NDUFA6, GAR1, ZBTB45, ARIH1, ORC1, SEH1L, EFNA4, TPR, CXXC1, POLR2K, UQCRC2, MCAT, ORC2, UBAP1, OXCT2, TARS2, MFN2, PPIL2, ATP5ME, NFYC, PLS3, AHSA2P, NEDD8, DEPDC1, MMS19,
ADAMTSL4-AS1, YAE1, SSBP4, RPL27, CAB39, FANCF, RBMX, MICOS13, AGAP2, MRPL27, ATP5PD, HPN, DNASE1, RNPC3, USP7, CTDSP2, EIF5, PIAS4, SRCAP, CLCC1, KIF22, HAUS5, MLF2, ZNF622, NUCLEOLIN,
RHOG, TOR3A, LCN1, LDB1, GABPA, CPOX, NRL, EWSR1, HOXC12, NOLC1, ARX, ZC3HC1, GATC, TAF11, NDUFB2, SRF, NACC1, RPAP1, KPNA4, WDR87, HBZ, GON4L, BCOR, RPS27, ALG13,
HSP90AB1, PGGT1B, INAFM1, EID2B, PIM1, SUGP1, SFSWAP, REXO2, INTS1, ACTR6, CENPX, RNF20, MYMK, HTATSF1, SRSF2, ACKR5, DNAJC22, KIF20A, UQCRB, XRN2, PTGDR, UTP11, PLEKHG6, WNK1, SPCS3,
CPSF3, SSR2, DDX18, KRI1, PTCH1, DTYMK, BRCA1, TSEN15, RABGGTA, HIGD2A, SFPQ, PFDN5, NDUFB6, UBE2C, XRCC2, POLR2A, COQ4, RAD51B, RPL32, RNF4, PSMD13, TMEM167A, TTC4, DCAF7, ARF3,
LAMTOR4, PSMD9, RRP15, TAF2, SSR4, FURIN, COPS4, PZP, HOXC5, RFT1, LRRC73, EXD3, DNA2, NFATC2IP, NUBPL, ASNS, PPP2R2A, PFDN6, EP400P1, CMTR1, BPTF, ACTA1, NUDT19, RPL41, COPZ1,
YPEL5, MRPS10, VRK1, RPL37A, APOC1, SASS6, MATK, FOXM1, MRPS2, SF3B2, DNAH10, OTUD4, SNRNP40, CATSPERZ, UNCX, VPS25, PRR25, STIP1, CBLL1, EIF5AL1, IMMT, MGRN1, TOP3A, RBM8A, BRD8,
KBTBD2, TMX2, SDHD, TOMM20L, CDK2AP1, BRMS1, COL5A1, SARDH, UTP25, HBQ1, MED13L, KPNA1, ARPC4, CAND1, RBM14, SLC38A2, SYCE2, GADD45GIP1, FAAP100, GRB2, DDX52, PSMG4, DNASE2, GRSF1, SPCS2,
NAA15, DDX1, SNF8, DDX53, SON, KDELR1, NAB2, MZT2B, HSCB, VDAC2, SMC5, GAL, TARS1, KCNT1, FAM32A, PLCE1, HAUS2, LORICRIN, AMIGO2, NOTCH2NLA, PCNP, ZC3H18, NSD1, COQ3, PRELID1,
RSRC2, ROM1, FRAT1, BRD9, MYBBP1A, PRR35, ZC3H8, NT5C1A, PABPC1, FCF1, UXT, C1QTNF8, PRSS27, CACNB3, MED25, RCC1, MRGBP, PAK1IP1, ERCC6L, NMD3, FXYD6, HS6ST1, RPS12, PRKRIP1, TOR1AIP1,
CWC25, MRPL12, HACE1, CALR3, ADM5, NELFA, DNAJC9, NOM1, DHX30, UTP14A, STT3B, PHPT1, PEX39, NECTIN4, OTOP1, PYROXD1, YTHDF2, TIPIN, ENTR1, OTP, NKAPD1, RHBG, RXFP4, PI4KB, ISCA1,
PCYT1B, SPSB3, SPC24, HPD, MRPL40, MED21, ILK, INTS3, CRAMP1, USP15, PARP1, RIOK3, TOR4A, NUP37, ZW10, C8orf76, IQCH, PLA2G12A, SYF2, PPRC1, HOXC10, COMMD2, GTF2H1, DCLRE1B, PDK3,
GEMIN4, HNRNPA3, ZMYND10, ARPC3, IFRD2, NR2C2AP, CAMSAP1, FBXL16, TAF1B, UMPS, TXN, ARHGAP42, RERE, ZBTB17, SLC25A26, VPS52, ELOF1, GINS1, SMG6, LYPLA2, HECTD1, ZRANB2, IGFALS, RXRA, C16orf89,
SMC2, L3MBTL2, MAP4K2, SLC34A3, USP5, OXSM, RPL7A, RHEB, CEMP1, SPRTN, IPO11, GLIS2, PIP4K2C, RPS6KB1, SCAF1, RPS4X, COXFA4L2, PYCR2, CTDP1, PGS1, STAT6, IDI1, CENPA, ANXA9, PMEL,
PPIH, CIAPIN1, RICTOR, MEAF6, ZNHIT1, FANCC, NCLN, SLC25A33, PERM1, GOSR2, UPF3A, DENND10, DNAJA1, MBD3, FKBP8, ESCO2, B4GALNT1, NSMCE4A, PCNX3, COMMD5, SNAPC3, EPS15L1, TBL3, SETDB1, TAF4,
NDUFS3, SERPINB6, EIF1AD, CARS1, HSD11B1L, PALM, ABCF1, NOP53, POLQ, LCNL1, VIRMA, HPS6, GPI, MMP17, VOPP1, VMA21, SETD2, PIP5K1A, ZKSCAN5, TMEM161A, DNAJB1, ATP5F1C, NAA40, BAZ1B, FAM89B,
TUBB4B, MRPS18A, ORC3, ESPN, NUDT17, CDK2AP2, DOHH, CCAR2, WARS1, RAD51C, PIERCE1, MCM3, TPGS1, BICDL2, MRPL19, PCBP2, HAPLN2, ACY3, RMND1, TOR1A, COMTD1, SIGLEC6, NSMF, RPUSD1, KPNA6,
ZNF276, NPL, BRI3, C10orf105, PRKAG1, AFDN, SLC50A1, MCPH1, CPAMD8, SNX17, LIMS1, TRIM64B, CASC3, AIRIM, DECR2, MTIF3, CLTC, PNRC2, SMPD3, DUSP13B, TMEM141, RAD54L, RPS27A, FAIM2, BABAM1,
VPS13D, CAP1, ARHGAP9, SLC18A3, GPR137, DAZAP1, ZNF76, OVCH1, TMEM79, SSR3, TBC1D30, RHNO1, CHMP4B, MAD2L1BP, TAF1A, HMBS, STAMBP, ATP6AP2, GBF1, SHMT2, TROAP, GJA8, ANGPTL8, RBM22, SPDL1,
SLC32A1, RSU1, CCDC22, FANCL, SGO1, TRAPPC8, PRCC, PIK3C3, NDUFA2, SURF6, ACR, FAM3C, CAMK2G, TUBA1C, NOC2L, RAB11FIP3, FFAR1, HSP90B1, GAPDH, IQGAP3, IKZF2, AMHR2, GLS2, SURF2, MTX1,
RPS29, TNFRSF12A, NUMBL, ECT2, UBE2H, KLHDC3, TAMALIN, PKM, PPP1R26, FIP1L1, CELF5, ENTPD2, VHL, NDUFC2, C12orf56, MED24
